# BYL-719 GSE64033 mcf7:155

Organism: Homo sapiens
Source: Enrichr library MCF7 Perturbations from GEO
Set type: genes differentially expressed in MCF7 cells after a perturbation
Resource: http://www.ncbi.nlm.nih.gov/geo/

Up-regulated or higher (314):
RPLP0, H2BC21, PCBP1, EIF3H, ATP5F1EP2, EIF3F, CHURC1, PSAP, TST, RPS5, IRS1, UBA52, LRRC74BNL, SPTSSB, MYLIP, CDH1, KLHDC2, MLPH, KLF9, SQSTM1, RPL8, CLDN3, RB1CC1, MYB, CST3,
COX6A1, DDT, GATA3, GLUD1, NDUFB11, NMD3, SEC11A, HEXB, RPL12, IER3, ELP2, SLC38A2, TOP2A, PRPF3, CALCR, SCARB2, TKT, GNS, ID3, EIF4B, KLHL24, RAB11A, MYL6, APEX1, RXRA,
ALPP, TCF25, ECH1, EVL, GFRA1, GUSB, RPL14, RPL13AP6, RPSA, ARL6IP1, H2BC5, F2R, RTF2, RAB5B, RPL4, ELF1, COX6B1, NOA1, SGSM2, RPS20, CAV1, SNHG7, H2AC18, CIRBP, EPN1,
GPER1, IGFBP4, SMIM14, CDV3, COMMD3, HAUS4, SPDEF, VMP1, PERP, SPSB3, SLC75A1, LAPTM4B, SOCS2, LRP10, ZFAS1, YPEL3, RPS27A, RPS18, TMBIM6, CCNI, H2BC12, CAP2, VEZF1, CTDSP2, RPL3,
DECR1, EIF4A2, H1-2, EEF1G, VPS51, H3P6, TMEM258, PSME1, SNHG5, CDKN1B, STOM, DDOST, REXO2, OSER1, H2AC25, RPS9, PAWR, RPL27A, CTSL, CAMLG, EEF1A1, RPL15, LILRB3, PPP1CC, ACKR3,
RPL35A, ZNF217, UQCRBP1, TLE1, ZNF581, KIF20A, RBL2, C5orf15, CRIPT, SPINT2, RPL37A, NPC2, TUG1, RPL6, EIF3E, MSH3, PIK3IP1, ATP6V1G1, ST6GALNAC2, C14orf93, EPB41L4A-AS1, SNHG6, ISG20, TMEM59, WDR54,
HSPA9, AKR1C3, RPL41, MT2A, YWHAZ, ANP32B, RPL11, SARAF, TOB1, RPS25, RPL13A, GSTK1, SIX5, EIF2AK1, RPS19, RAB25, SOX3, EEF2, IMPDH2, FRAT2, CCDC28A, PCBP2, CDK7, LAIR1, HSPB1,
HMGB2, SUMF2, RPS16, RPS15, SOD1, TACSTD2, RPS3, UBB, SYTL4, PARP4, CSNK2B, REEP5, ELAPOR1, ATRAID, H2AJ, DKK1, AHCY, ABHD17C, COX7A2L, RPL23A, RPS10, STAT2, BTG1, NOP53, PPM1D,
UCP2, CPNE3, CLNS1A, RPL22, RPL27, TMSB4X, ZDHHC7, PABPC1, RHBDF1, DDIT4, NUCB1, KDELR1, PSMG2, CAB39, RPSAP9, EIF1, FTL, ALDH9A1, HNRNPUL2, KIF22, DEPTOR, CTNNA1, MAP1LC3B, RPL18A, HSP90AB1,
KDM5B, POLR1D, QARS, YY1, LITAF, PPP1R15A, OST4, H2AC20, ZFAND5, TRIM8, YBX3, RPS27, MXD4, ATP6AP1, ERGIC3, UBXN1, C17orf58, PRR14, RPL30, MBTPS1, DEDD2, RPSA2, STC2, GPD1L, ESR1,
UIMC1, FOXA1, SRRM2, CLCN7, TSG101, NPEPL1, CDK19, GLG1, KLHDC3, ZNF277, PRDX6, ATP6AP2, RBMX, RPS11, RPS4X, RNA18S5, ACTG1, MYOF, TAX1BP1, S100P, H4C8, EIF3L, RPL36, GABARAPL2, IST1,
WBP2, TXNIP, KYNU, TPT1, HIBADH, SLC39A6, AKR7A2, SYF2, FBP1, NDRG1, ITM2B, PTPRF, GAPDH, BAMBI, RACK1, IRX3, NRIP1, CITED2, HLA-E, SH3GLB2, IRF2BPL, POLR3GL, PFDN5, H4C14, OGA,
RUSF1, GRN, RPL5, GLMP, FLNB, SULF2, CDK5RAP3, BOD1, RAB17, JUND, DNAJC28, CD24, MKRN1, H2AC19

Down-regulated or lower (286):
ATF5, NAXE, EBNA1BP2, TOMM6, BOP1, YWHAH, DNAJC8, TBCA, NHP2, SAE1, BOLA3, RPL18, LSM2, CYB5B, FADS1, AK2, PDCD7, PSMB6, S100A10, RPL21P28, KPNA2, SRSF5, PSMA6, TFRC, PSMC5,
GALK1, SLC7A1, POLE3, PSMB5, COX5A, NDUFS8, EBP, MAT2A, ERH, SLC25A5, RANBP1, LMNA, RUSC1, PHB1, UROS, POMP, PSMB7, NUDT5, ERAP2, RPL24, UBE2M, HSPA1A, PSMC3, ATIC, PGRMC1,
DHCR7, ENO1, GTPBP4, NR2C2AP, PIN1, MYL12A, VDAC1, TMEM205, SERPINA3, CENPN, PTPMT1, HDDC2, DNAJA3, SLIRP, S100A11, LDLR, OAZ1, COXFA4, SNRPG, HNRNPAB, PSMC2, C1QBP, NUDC, AARS1, HSPA8,
TIMCC, CBS, CD81, DBI, PNP, RPL36AL, CMC2, ECHS1, SUMO3, LTV1, PSMD14, ISG15, PSMA4, PHGDH, CDK2AP1, AIMP2, UBC, HARS1, CYC1, CFL1, HMGCS1, H4C3, HSP90AA1, TUBA1A, SCD,
DNAJA1, PARK7, CDC20, EMD, ZNF593, MRPL41, RAB5IF, RPS17, FEN1, CCT3, LDHA, NDUFAB1, UTP4, STIP1, ATP5F1B, CYBA, RABEPK, HES4, BOLA2, TARS1, YARS1, RPL38, ISOC2, ADRM1, LSM1,
AURKAIP1, RPL31, TPD52L1, COX4I1, TUBB3, HNRNPD, IMP3, H2AZ1, HPRT1, SNRPB, RRP36, SNRPA1, KRT19, TMSB10, FAU, SNRPF, SSR4, SQLE, ARPC5L, CCND3, UQCC2, SLC7A5, NXT1, RPS13, MRPS23,
COX7C, ZNF674, BCYRN1, TMED9, CHCHD2, AP2S1, ILF2, TUBA1B, DNLZ, MARCKSL1, GINS2, RPS26P11, NUP62, NOP16, RPS8, HMGN1, NDUFB9, SNAR-A1, GTF3A, CCT2, UQCRFS1, TOMM40, TNFRSF12A, IMP4, GLRX5,
NDUFB10, C11ORF48, NDUFS5, PAQR4, TMA7, RPLP2, CKLF, TPI1, SEPHS2, PPP1R14B, NOP56, TXNDC17, NDUFB2, POTEF, TRA2B, COX6C, EIF4E2, MANF, FAM241B, MRPL14, TUBA1C, CHLSN, PA2G4, PSMA5, SYNCRIP,
RN7SL1, STRA13, TFF1, CIB1, DDX39A, EIF4A1, MRPS17, SEC61B, SF3B4, RHOC, SRSF1, FASN, RRP15, MRPS6, MCM6, HSPE1, PAFAH1B3, CDK4, FAM50A, PRDX1, PRELID1, DKC1, PDCD5, RBM14, JTB,
DCTPP1, TUBB4B, PSMC1, MRPL17, FDFT1, PSMD6, ASNS, MCM3, RPP21, POLR3K, SET, DAD1, RNASET2, NOL7, DNAJC9, PPP2CA, IRAK1, NOP10, DDX5, RPS3A, ORC6, EDF1, RPL39, RRP7BP, PSMA3,
EIF4A3, KRT8, MDH2, SDF2L1, MRPL37, RPP40, BRIX1, KRT10, ADISSP, NDUFA8, STMN3, ATP5MC1, CALM1, UQCRQ, PFN1, PRICKLE4, CENPB, SRSF2, CCND1, COX7A2, MSH6, RPS12, CLIC3, MARS1, HIGD1A,
GARS1, THOC7, TOMM5, BEX3, PUF60, RPL35, DYNLL1, MIF, MRPL36, SNHG15, HES6

Study: GSE64033
